Organism: Rattus norvegicus
Source: Enrichr library DrugMatrix
Set type: genes differentially expressed in rat or human cells and tissues after a compound
Resource: https://ntp.niehs.nih.gov/drugmatrix/

Up-regulated or higher (318):
Abhd14b, Abi1, Acaa1b, Acad8, Acadvl, Acox2, Acsm2, Adh1c, Adi1, Aifm1, Ak3, Akr1a1, Akr1d1, Amacr, Amigo3, Ang, Ankrd46, Ap2m1, Apcs, Apoa1, Apoa2, Apoc1, Apoe, Arg1, Arl1,
Asns, Tat, Atp5f1d, Atp5mc1, Atp5pb, Atp6ap2, Baat, Bckdhb, Bet1, Bri3, Bsg, C13h1orf115, C1qbp, C4bpa, C5h1orf210, C5l1, Canx, Carhsp1, Cavin3, Ccdc47, Cd302, Cd63, Cdc42, Cdo1, Cert1,
Ces1c, Ciapin1, Cib1, Cideb, Cldn3, Cmpk1, Cnpy3, Coa5, Col18a1, Comt, Cops9, Cox14, Cox19, Cox7a2l, Cp, Cpt1a, Cstb, Ctsh, Cyb5a, Cycs, Cyp1a2, Cyp2c11, Cyp2c6, Cyp2e1, Cyp3a18,
Degs1, Dhrs1, Dio1, Dmac1, Dmgdh, Uox, Dpys, Dynll1, Echs1, Eif4ebp1, Emc3, Enpp2, Ephx2, Exosc5, F5, Fabp7, Fam3a, Fam98a, Farsb, Fgb, Fh, Fkbp11, Fkbp1a, Fmo1, Fmo5,
Fn3k, Ftcd, Fth1, Gadd45gip1, Gamt, Gcgr, Gdi2, Gemin6, Glyatl2, Gmppa, Gne, Gnmt, Golga4, Golga7, Grhpr, Grpel1, Gsr, Gstm1, Gys2, Haao, Herpud1, Higd2a, Hmgcr, Hp, Hpn,
Hprt1, Hsd17b2, HSD3B, Hspa8, Idh3g, Immt, Isyna1, Itih3, Itih4, Itpa, Jade1, Kansl2, Kat2b, Kdelr1, Kgd4, Klkb1, Lamtor2, Larp4b, Lcat, Lias, LOC679725, LOC685548, Lrp11, Maf1, Marchf6,
Marf1, Mat1a, Mat2b, Mbl1, Mgat1, Micos10, Mrfap1, Mrpl16, Mrpl17, Mrps12, Mrps24, Mrps5, Mrps9, Msmo1, Msrb1, Mst1, Mtarc1, Mtarc2, Mtch2, Ndufa5, Ndufb11, Ndufb7, Ndufb8, Ndufs7, Nedd8,
Nipsnap1, Nit2, Nlrp6, Npc2, Npm1, Nqo1, Nr0b2, Nr1d2, Nr1i2, Nrbp2, Nudt21, Nupr1, Orm1, Oxa1l, Pacsin3, Pbld1, Pck1, Pcsk6, Pdia4, Pemt, Pex19, Pfkfb1, Pgam1, Pgrmc1, Plau,
Plbd2, Plg, Plpp2, Pnrc2, Pold4, Pole4, Polr2g, Polr2i, Popdc2, Ppif, Ppp1ca, Ppp1cc, Ppp2r1b, Prdx1, Prdx4, Prkag1, Proc, Prodh1, Psma1, Psma4, Psma6, Psmd4, Ptgr1, Pttg1ip, Pyroxd2,
Rab11a, Rab29, Rab3ip, Rack1, Retsat, RGD1561181, RGD1564906, RGD1565889, Rheb, Rnf181, Rnf5, Rnls, Rpl10, Rpl10a, Rpl18, Rpl23, Rpl39, Rpl6, Rps10, Rps19, Rps20, Rraga, Sc5d, Sccpdh, Scp2,
Sdf2l1, Sds, Sec11a, Sec31a, Selenbp1, Selenow, Serpina10, Serpina3n, Serping1, Sft2d1, Shmt2, Slc10a1, Slc19a2, Slc25a10, Slc25a3, Slc2a2, Slc37a4, Slc38a3, Slc3a2, Slc40a1, Slc66a2, Slc6a13, Smim14, Spp2, Srm,
Srsf11, Srsf5, Ssna1, Stat2, Stat3, Stbd1, Stradb, Sult1b1, SULT1C1, Sult1e1, Taldo1, Tarbp2, Tars1, Tfg, Thada, Timm23, Tmbim6, Tmem176a, Tmt1a, Tnfrsf9, Tomm22, Tram1, Trap1, Trappc6a, Trir,
Tspan12, Ttc1, Ube2b, Ufsp2, Ugdh, Ugp2, UGT1A6, Ugt2b15, Unc50, Ung, Urah, Usp5, Vamp4, Vps29, Vtn, Wbp2, Xylb, Yipf5

Down-regulated or lower (282):
Aadac, Abcb11, Abcc2, Acaa2, Acadl, Acadm, Acat1, Acly, Acox1, Acp2, Acsl1, Acsl3, Acss2, Acta2, Adipor2, Adora3, Adra2b, Adtrp, Agpat2, Aif1, Akap4, Akr1c14, Alas2, Alb, Ankrd13c,
Anxa1, Apoa5, Arl6ip5, Asgr2, Atf3, Atp1b1, Atp5f1a, Atp5f1c, Atp5mc3, Atp5mf, Avpr1a, Azgp1, Bach1, Bkgd, Bmal1, Btf3, Btg2, C17h6orf62-ps1, C18h18orf32, C1qc, C2, C3, C9, Ca3, Ccl6,
Cd74, Cdc50a, Cdkn1a, Cept1, Ces1e, CES5, Chka, Chmp5, Clpx, Cmbl, Copb2, Cox7b, Cpb2, Crat, Crem, Crot, Csrp1, Cth, Cxcl1, Cxcl12, Cxcl9, Cyp2a2, Cyp2c22, Cyp3a23-3a1, Cyp4f6,
Dapk1, Ddc, Dgat2, Dstn, Dusp2, Ebp, Eci3, Eef1b2, Eef2, Ehhadh, Eif2s1, Eif3h, Eif4a1, Eif5b-ps1, Enpp3, Etfb, Ethe1, Fabp1, Fads1, Fads2, Fahd2a, Fam120a, Fasn, Fbxo7, Fbxw5,
Fcna, Fetub, Flna, G0s2, G6pc1, Gbe1, Gc, Gck, Gckr, Gjb1, Gk, Glul, Gpat4, Gsta2, Gsta3, Gstt3, H1f0, Hacl1, Hal, Hao2, Hmga2, Hnrnpm, Hrg, Hsd17b10, Hspa5,
Hspb3, Hspe1, Hypk, Ibsp, Icam1, Id2, Ier2, Igfbp3, Insig2, Isca2, Jun, Kcna2, Kdelr2, Khk, Pnp, Ldha, Ldhal1, Lipc, Litaf, LOC100125365, LOC120101643, LOC302085, Lrp1, Ltap1, Lypla1,
Macrod1, Mal2, Map2k5, Mfsd2a, Mgst1, Mif, Mrpl15, Mrps35, Myd88, Myh9, Ndufa3, Nfe2l2, Nfib, Nifk, Nlgn2, Notch2, Nrep, Nsdhl, Nt5e, Nudt16l1, Nudt4, Osgin1, Pacc1, Pah, Pdia3,
Pdia5, Pgk1, Pgrmc2, Phlda3, Pigr, Pklr, Plekhb1, Plpp3, Pmvk, Pnrc1, Pon1, Pon2, Ppcs, Ppp1r3c, Ppp4r3a, Prg2, Prodh2, Prph, Psma2, Psma5, Psmb4, Psmb7, Psmc2, Psme1, Pts,
Pxmp2, Rab5if, Rad23b, Ran, Rarres2, Rbbp7, Rbis, Rbm8a, Rbp1, Rcbtb2, Rcl1, RGD1565157, Rida, Rnase4, Rnaset2, Rnf8, Rpl29, Rpl32, Rpl35a, Rps11, Rps17, Rps3a, Rps8, Rpsa, RT1-Da,
S100a9, Samm50, Selenop, Sephs2, Serf2, Serpina3c, Sigmar1, Slc16a1, Slc22a18, Slc25a25, Slc34a2, Slc7a9, Slco2b1, Slpi, Son, Sptbn1, Srd5a1, St3gal6, Stac3, Stmn1, Sult1a1, Sumo3, Sypl1, Tagln2, Tbce,
Tfrc, Tgoln2, Timm10, Tm4sf4, Tm9sf2, Tmed10, Tmed7, Tmed9, Tmem14c, Tmem150a, Tmem256, Tmem97, Tprg1l, Tpt1, Tsc22d1, Tsku, Tst, Ttc13, Tuba1b, Tubb4b, Tyrobp, Uba2, Ubl3, Upb1, Uqcrh,
Vdac3, Vkorc1, Wdr83os, Wfdc2, Zc3h15-ps3, Zfand6, Zfp36l1

Set: Itraconazole-1093 mg/kg in Corn Oil-Rat-Liver-5d
